Gene set: CPC006 HT115 6H-mk-2206-10.0
Species: Homo sapiens
Database: Enrichr library LINCS L1000 Chem Pert
Set type: genes differentially expressed after treatment with a drug or compound
Resource: https://clue.io/

Up-regulated or higher (147):
CDH2, CDH3, AMACR, CREB1, RAP1GAP, ATP2B1, CLDN7, CA12, DPYD, CACNG5, SPEN, SYK, ARHGAP35, CDK1, CALU, REG1CP, ASMT, NOTCH1, AP3S2, ALOX5AP, FNDC4, BAHCC1, CCR9, HNF4G, CRISP1,
COQ8A, CASP10, LOXL1, CACYBP, HNRNPAB, ADCY2, ALDH7A1, HLF, CCDC25, SLC27A3, APEH, KIF2C, NTRK2, RASGRP2, CCL25, DRD1, COL1A1, ABCF2, ACTB, GPR22, ASGR2, BAP1, SPAG7, MNAT1, KIF5C,
SYNGR3, ADH5, ADM, BCR, TRIM13, LAP3, BNC2, EHMT1, ABCA5, AMZ2, BATF, ARPC2, AURKA, BCKDK, ARHGAP28, LEPR, DCP1A, FAIM, EPOR, ATP11A, BIRC5, GATA3, NOS3, DTNA, LBP,
FBXO9, AMT, TFAP2A, ARHGEF3, DICER1, H2BC8, CTF1, EN1, ADAM20, AKR1B1, PPARG, CASP6, CARMIL1, CAPN9, HSD17B11, JPT2, CDC20, COX16, TCERG1, CDH6, NPRL3, NCK2, SH3BP5, FSTL3, CCDC106,
RABEPK, CPN2, AMDHD2, GRID2, HCFC2, EHD1, C2CD5, ARID5B, VAV3, CCDC40, CAPN10, CCL18, NPR2, ARHGAP33, GDPD5, HK1, CEP72, BIRC2, DLEC1, ASRGL1, CPNE6, APOOL, BCL10, CHRNA9, AKR1C1,
HEMK1, EDNRB, ANKRD10, ASPH, CYLD, OGFRL1, ARHGAP25, CLEC4A, AOX1, CEP76, ABCA6, CDHR1, HCG4B, CBFA2T2, AQP1, DSG2, LOXL3, ASMTL-AS1, CPS1, BHLHE40, CCDC33, C6orf62

Down-regulated or lower (46):
CHD5, COPB2, AGXT, GAL, PRR14L, DSP, ZNF83, MPP3, KAZALD1, ZNF821, AHCYL2, WASHC3, LMF2, ITPKC, GYG2, EXT1, IGHM, NR4A2, NREP, CHD3, APOA1, ASF1A, HOXB8, TGM2, LPGAT1,
CWH43, IDH2, CACNA1I, DMAC2, HNRNPH2, MELK, SYNRG, FERMT2, PTMA, ALDH3B1, PPID, NUCB1, PMPCA, ELK4, ARAP2, CD27, NOS2, CD7, YRDC, HSPH1, C2CD2L
